Set: Genes Changed In Cerebellum Of Dox Treated FRDAkd Vs WT Mice At 3 Wk GSE98790
Species: Mus musculus
Database: Enrichr library HDSigDB Mouse 2021
Study: GSE98790
Set type: gene signatures collected for Huntington's disease research
Resource: https://www.hdinhd.org/

Genes (16):
- Fmod (fibromodulin)
- Fxn (frataxin)
- Tpp2 (tripeptidyl peptidase II)
- Prkcz (protein kinase C, zeta)
- Timmdc1 (translocase of inner mitochondrial membrane domain containing 1)
- Arhgap27 (Rho GTPase activating protein 27)
- Mrps27 (mitochondrial ribosomal protein S27)
- Pdia6 (protein disulfide isomerase associated 6)
- Fam76a (family with sequence similarity 76, member A)
- Tnc (tenascin C)
- Aldh1l1 (aldehyde dehydrogenase 1 family, member L1)
- Laptm5 (lysosomal-associated protein transmembrane 5)
- Tram1 (translocating chain-associating membrane protein 1)
- Cpsf4l (cleavage and polyadenylation specific factor 4-like)
- Etnppl (ethanolamine phosphate phospholyase)
- Slc38a5 (solute carrier family 38, member 5)
